CPC005 MCF7 24H-manumycin a-10.0
Homo sapiens, Enrichr library LINCS L1000 Chem Pert

Set type: genes differentially expressed after treatment with a drug or compound
Resource: https://clue.io/

Up-regulated or higher (33):
FAM234B, CHD1L, CDH15, SYNGR3, UBQLN2, EP300, CREBL2, NOC2L, PKP3, ERLIN1, PTK2B, REEP5, LIMCH1, ERGIC3, KAT7, STIMATE, NUSAP1, ANKRD12, KHDRBS3, CFH, CTBP1, PRY, AMT, AASS, RITA1,
DTL, ALDOB, CD99, CD81, ADH5, CLN3, LILRB3, FBXL12

Down-regulated or lower (48):
ASB8, KIF14, GPR161, GUCY1A2, ASB1, STAT5B, ATP2A3, CACNG2, POP4, NVL, C2CD2, CNOT4, TGFBR2, MIF, MSH6, LINC01565, JMJD6, APAF1, KYAT3, DUSP3, ARIH2, DHX9, ST3GAL5, CASP10, DAXX,
HLA-DMA, CRYBB1, OXCT1, PSME2, LRRC41, COA1, ANKRD13C-DT, TIMM17B, ELAVL1, CDC14B, DSCC1, CXCL2, DDX27, ADCY1, FZR1, CDHR5, FBXW4P1, EGFR, CACNA1I, CD47, CADM4, ARL1, DIMT1
